Gene list: Ovol2 OE mouse GSE55074 sample 2603
Species: Mus musculus
Database: Enrichr library Gene Perturbations from GEO
Study: GSE55074
Set type: genes differentially expressed after knockdown, knockout, mutation or overexpression of the named gene
Resource: http://www.ncbi.nlm.nih.gov/geo/

Up-regulated or higher (340):
Krt8, Rpl15, Ndufb4, Ly6e, Ovol2, Hcar1, Sod1, Col1a1, Casq1, Tmem176b, Fmo1, Cox8b, Ifitm2, Eci1, H2-Q7, Grhpr, Cyc1, Cdo1, Hadha, Apobec2, Slc2a4, Rmrp, Fasn, Glul, Cycs,
Pcx, Efemp1, Slc16a3, Ca5b, Susd2, Mybpc1, Gm6981, A530016L24Rik, Aqp1, Ap2s1, Tnnc2, Idh3a, Nnmt, Cidea, Alox12e, Dbi, Gpi1, Bcat2, Ndufs7, Myl1, Oxa1l, Ndufs2, Sparcl1, Ckm, Esyt1,
Tshr, Prxl2a, Dcn, Lpcat3, Tpsab1, Myl4, Pnpla2, Coq9, Sdhb, Gyg1, Mall, Des, Eif4ebp1, Hspb6, Cox6b1, Abca1, Etfb, Mrpl34, Sprr2d, Ifi27, Cd93, Acaa2, Or6c66, Ndufab1, Pgm2,
Acads, Htra3, Lpl, Ehd1, Bscl2, Acsl1, Cox6a1, Defb1, Nop53, Pck1, Slc25a1, Dhrs3, Sh2b2, Adhfe1, Cox5b, Fn1, Ndufc2, Ak1, Gm5617, Cidec, Scd1, Prelp, Acta2, Gm5523, Ppp2r1a,
Aco2, Gsn, Fah, Rpl39, Plin2, Ndufb9, Btbd19, Alas2, Ndufa10, Rhoc, Adipoq, Col6a1, Atp5mf, Gapdh, Tnnt3, Coq8a, Atp5f1b, Mfn2, C1qb, Neb, Gm10481, Efemp2, Agt, Slc36a2, Echs1,
Trp53i11, Acadl, Eef2, Sik2, B2m, Cd34, Alas1, Cebpa, Plod1, Aldoa, Lgals12, Atp5pd, Ypel3, Rhoj, Angptl2, Col1a2, Pdk2, Dlst, Cox7a1, Slc1a5, Retn, H1f2, Alad, Letmd1, Prkaca,
Gm5177, Igfbp4, Mir692-1, Mrap, Sdhd, Ndufb6, Atp5f1d, Lpin1, Pparg, Trp53inp2, Mcee, Pdhb, Nid1, Ndrg2, Actn2, Egln3, Trf, Aplp2, Ca4, Ogdh, Fgfrl1, Slc25a11, Dgat1, Pgam1, Chpt1,
S100a1, Krt16, Lce3c, Cd36, Scarb1, Slc3a2, Krt77, Cpt2, Myh8, Tppp3, C3, Ctsb, Fabp4, Rpl36, Ndufs8, Sostdc1, Pygm, Bgn, Mest, Cluh, Cav1, Ndufs3, Mgll, Sdha, Laptm5, Srebf1,
Pex16, Fxyd1, Bsg, Mfap5, Agpat2, Samm50, Ndufb11, Cpt1b, Ca3, Gstz1, mt-Co2, Rpl41, Cox8a, Acox1, Ech1, Mir341, Gpx3, Tmbim6, Mymk, Atp5f1c, Mcpt4, Tcn2, Snord82, Pgd, Plod3,
Snora52, Chchd10, Krt80, Gpx4, Ifitm3, Ly6a, Atp6-ps, Cat, Sod2, Mmd, Dgat2, Cdkn1c, Mknk2, Lgals9, Acy3, Fastk, Capns1, Eno1b, Gpd1, Cox7c-ps1, Krt6a, Aco1, Lce3b, Bckdhb, Cdh5,
Grina, Pcolce, Apoc1, Ccl21f, Eif3f, Aoc3, Rras, Fcgrt, Acss2, Thrsp, Mmp2, Cdkn1a, Lipe, Idh3g, Reep6, Dag1, Eno1, Plagl1, Uqcrc1, Krt17, Psap, Slc25a10, Islr, Akt2, Mcrip2,
Scarna17, Tmem120a, Slc27a1, Ndnf, Gm5069, Myoz1, Fdft1, Gm12070, Ptges, Plpp3, Insig1, Plin1, Srgn, Aldh6a1, Cd81, Ndufa6, Rs5-8s1, Klhl41, Scand1, Cox4i1, Gstp1, Krt6b, Tpsb2, Acot2, Tst,
Gm5478, Apoe, Crat, Hadh, Acadm, Rnu2-10, Agpat3, Serpinf1, Acta1, Cldn6, Atp1a2, Tpm2, Mgst1, Sdhc, Grn, Ndufv1, Hspg2, Acacb, Ssr2, Adipor2, Eno3, Lgals3bp, Cfd, Bnip3, Plin4,
Fhl1, C1qc, Kcnk3, Plxnd1, Rn4.5s, Idh3b, Tpi1, Pld3, Atp2a1, Gamt, Mdh2, Lgmn, Aqp7, Ttn

Down-regulated or lower (260):
Loricrin, Abca12, Acer1, Actl6a, Actn4, Actr2, Adh1, Afp, Alb, Aldh3b3, Alox12b, Aloxe3, Anxa2, Aox4, Apcdd1, Apoa1, Apoa4, Aqp3, Arl1, Arln, Asprv1, Atp5if1, Aurkb, Banf1, BC100530,
Blmh, Bpifc, Bzw1, Calm4, Calml3, Cavin3, Ccnb2, Ccnd2, Cct3, Cct6a, Cd24a, Cd44, Cdca7, Cdh3, Cdk2ap1, Cdsn, Cers3, Ces2g, Ckb, Ckmt1, Cnbp, Cnfn, Cntfr, Coro1c, Coxfa4l2,
Cpa4, Crabp1, Crct1, Ctnnb1, Cxcl14, Dct, Dgka, Dkk1, Dmkn, Dnmt1, Dsc3, Dsg1a, Dsg1b, Dsp, Dynll1, Dynlrb1, Eef1a1, Eif4a1, Elavl1, Elob, Emp2, Erh, Fabp5, Fam168b, Far2,
Flg2, Flna, Fmo2, Fxyd3, Gja1, Gjb2, Gjb3, Glrx, Gltp, Gm15466, Gm5643, Gm6402, Gm94, Gsta5, Gsto1, H2ac18, H2ac19, H2ac21, H2ac22, H2ac23, H2ac25, H2ac7, H2az1, H2az2, H3c10,
H3c11, H3c13, H3c14, H3c2, H3c3, H3c6, H3f3b, H4c1, H4c2, H4c3, H4c4, H4c9, Hdlbp, HIST1H2AP, Hmgn2, Hnrnpa1, Hrnr, IL1F9, Il36a, Irx4, Ivl, Jpt2, Rbp2, Klk10, Kpna2,
Kprp, Krt1, Krt10, Krt13, Krt14, Krt15, Krt25, Krt5, Krt71, Krtdap, Large2, Lce1b, Lce1c, Lce1e, Lce1h, Lce1i, Lce1l, Lce1m, Lce6a, Ldlrad3, Lef1, Lgals3, Lgals7, Lhx2, Tbx1,
Lmo4, Lrrc15, Lrrc28, Lsm12, Ly6d, Ly6g6c, Lypd3, Lypd5, Macroh2a2, Mafb, Mat2a, Mboat2, Mcm5, Mcm6, Mir684-1, Mlec, Moxd1, Mt2, Ncbp1, Nono, Nop56, Npl, Nt5dc2, Ostc, Pa2g4,
Pdgfa, Perp, Phlda2, Pkp1, Pltp, Ppia, Ppl, Prdm1, Prep, Prss8, Psapl1, Psca, Ptch1, Ptch2, Ptma, Pmp22, Rab25, Rad23b, Ran, Ranbp1, Rbm3, Dsc1, Rnf225, Rpl10a, Rpl23,
Rpl26, Rpl36a, Rpl6, Rpl7, Rps17, Rps20, Rps23, Rps26, Rps4x, Rps7, S100a11, S100a16, Sbsn, Sdc1, Sdr42e1, Tdh, Septin11, Serpinb12, Sf3b3, Sfn, Slc34a2, Smpd1, Smpd3, Snrpb, Snrpd3,
Sox18, Sprr1a, Srm, Srpk1, Srsf2, Stard10, Stfa3, Stmn1, Sts, Sumo2, Tgm1, Tgm3, Them5, Tlcd3a, Tmem54, Tprg1, Trex2, Trim29, Trp53, Tuba1b, Tuba1c, Tuba4a, Tuba8, Tubb4b, Tubb5,
Twist2, Uba1, Uck2, Urah, Vcp, Wdr83os, Wif1, Xist, Ywhae, Zfp185
